Set: A549 JNJ-7706621 100NM 24H
Species: Homo sapiens
Database: Enrichr library Sciplex Drug Perturbation Signatures 2025
Set type: genes differentially expressed after treatment with a drug or compound
Resource: https://jaspar.elixir.no/

Up-regulated or higher (500):
AAGAB, ABCB10, ABCC1, ABCC2, ABL1, ABLIM1, ABTB3, ACACA, ACBD6, ACOD1, ACTG1, ACTN4, ADAM9, ADD2, ADGRG6, ADI1, ADRM1, AGR2, AHNAK2, AHSA1, AK1, AKR1B1, AKR1B10, AKR1C1, AKR1C3,
ALDH3A1, ALG3, AMBRA1, ANXA1, ANXA11, ANXA2, AP2A1, ARAP3, ARHGAP18, ARHGAP35, ARIH2, ARL4C, ARPC1B, ASAP1, ASF1B, ASPM, ASXL2, ATG16L1, ATG7, ATP1B3, ATP6V0E1, B3GALNT2, BAG3, BAIAP2L1, BBS4,
BFAR, BLTP2, BNC2, BRCA2, BTBD7, BUB1, CADM2, CALD1, CALM1, CALR, CAMK1D, CAPZB, CARNMT1, CASK, CAVIN1, CBX5, CCAR1, CCDC18, CCDC47, CCND3, CCNF, CCNYL1, CD151, CD320, CD44,
CDC37, CDC42SE2, CDCA2, CDKL5, CELSR1, CENPF, CENPP, CEP112, CEP55, CEP57L1, CHD4, CHD8, CKAP5, CKS2, CLASP2, CLIP1, CLIP4, CLNS1A, CLPTM1, CLU, CMIP, CNOT6, CNPY3, COMT, COPS2,
COX8A, CPEB3, CPLX2, CPNE4, CREB1, CREM, CRPPA, CSE1L, CST3, CTNNB1, CUEDC1, CUL5, CUX1, CXXC1, CYB5B, DBF4B, DCBLD2, DDX42, DEK, DHDDS, DLG1, DLGAP3, DNA2, DNAJC13, DNAJC2,
DNAJC5, DTL, DYNC1H1, EDF1, EEF2, EFNA5, EGFR, EHD2, EIF2B2, EIF3I, EIF4A3, EIF4G1, EIF4G3, ELAVL1, ELMOD3, EML4, ENO1, ENTPD4, ERGIC2, ESRRA, F2R, FAM168A, FAM20B, FANCI, FBN2,
FBXL5, FBXO16, FBXO17, FGFR1, FLNA, FLNB, FNDC3B, FOXM1, FRMD5, FSTL3, FTH1, FTL, G3BP2, GAPDH, GATD1, GCLC, GCN1, GCNT2, GDI2, GEN1, GINM1, GLG1, GLIS3, GLRX3, GNA13,
GNAQ, GNB1, GNL3, GNPDA1, GPATCH4, GPC6, GPD2, GPR107, GPX2, GRSF1, GSTP1, GYS1, H2AZ1, H2AZ2, HAT1, HCFC1, HERC4, HIP1, HM13, HSP90AA1, HSPA4, HSPH1, HUWE1, IARS2, IFFO2,
IGF1R, IQGAP2, IREB2, ISG20L2, ITGA6, ITGB5, ITPRIPL2, JAK1, JMJD1C, JUP, KANSL1, KAT6A, KCTD1, KDELR1, KHDC4, KIAA1549, KIAA1671, KIF14, KIF18B, KIF3C, KLHL22, KPNB1, KRT18, KRT8, KTN1,
KYAT1, LAMB1, LARP4, LCLAT1, LRIF1, LRIG1, LRRC20, LTBP1, LUZP1, MAML3, MAP1B, MAP3K14, MAPK6, MARCHF6, MARCHF7, MBOAT7, MED14, METTL5, METTL8, MFHAS1, MGLL, MGRN1, MKLN1, MLEC, MLPH,
MPZL1, MRPS34, MSRB3, MTDH, MTF2, MTPN, MUSK, MYEOV, MYO10, MYO1B, MYO9B, MYOF, NACA, NAP1L1, NARS2, NCAPD2, NCAPH, NCBP3, NCEH1, NCOR1, NEBL, NFYC, NHSL3, NIPAL2, NME1,
NOC2L, NOP58, NPEPPS, NQO1, NRCAM, NRF1, NRIP1, NSD2, NSMCE2, NSRP1, NT5C2, NUCB2, NUFIP2, NUMA1, NUP153, NUP188, NUP214, NXN, NXPE3, OSGIN2, P4HB, PA2G4, PALS1, PANK3, PAWR,
PBK, PCBD1, PCDHB16, PCGF6, PCID2, PCYOX1, PCYT1A, PDS5A, PEX26, PFN1, PHB2, PHGDH, PHTF2, PIF1, PIP5K1A, PITPNC1, PKM, PLCE1, PLEC, PLEKHA6, PLEKHA7, PLOD2, POLR2E, POLR2L, PON2,
PPA1, PPIB, PPME1, PPP1R12B, PPP1R9A, PPP2R2C, PRKAR1B, PRKDC, PSMB5, PSMB6, PSMC4, PSMD12, PSMD2, PTGES2, PTGES3, PTPN4, PTPRG, PTPRJ, PTPRS, PTTG1IP, PUM2, PUS7, QRICH1, RAB10, RAB27A,
RAI14, RAN, RANGAP1, RBFOX2, RNF24, RNFT2, ROCK2, RPL10A, RPL12, RPL31, RPL37A, RPL7, RPRD1A, RPS6KB1, RSPO3, RTN4, S100A10, S100A4, SAR1A, SARS2, SCAF4, SCD, SEC23IP, SEC31A, SEC61A1,
SEMA3C, SEPTIN7, SERBP1, SERGEF, SERPINB1, SET, SHKBP1, SIPA1L3, SIRT1, SLC11A2, SLC20A1, SLC25A1, SLC25A21, SLC2A1, SLC30A1, SLC35B4, SLC35F3, SLC35F5, SLC3A2, SLC4A7, SLC7A5, SLC9A8, SLIT3, SMG6, SNF8,
SNRK, SNRPD2, SPATS2, SPECC1, SPINT2, SPTAN1, SPTBN1, SRBD1, SRP72, SSH1, SSH2, SSX2IP, STAG2, STAT3, STIL, STX6, STXBP4, SUGP2, SWT1, SYNE2, SYNJ2, TAF15, TAOK1, TBC1D4, TBL1XR1,
TEAD1, TFCP2, TFF1, TFG, TFRC, TGFBR3, TIMP2, TLN1, TM4SF1, TMED2, TMEM205, TMPO, TMPRSS4, TMSB4X, TMTC2, TNFRSF21, TNPO1, TNPO2, TNS4, TOB1, TOP1, TOP6BL, TPR, TRAM1, TRAPPC12,
TRIM9, TRIP12, TRIP4, TTC7A, TUFM, TXNRD1, TYW1, UBAC2, UBAP2, UBE2K, UBE2V2, UCK2, UGDH, UNKL, UPF2, UQCRH, URGCP, USP12, USP3, USP47, UTP20, VEGFB, VEZT, VIM, VKORC1L1,
VPS13D, VPS54, VTI1A, WNT7B, XIAP, XPO7, XRCC6, YAF2, YES1, YIF1B, YJU2B, YLPM1, ZBTB25, ZBTB4, ZC3H12C, ZCCHC10, ZDHHC5, ZFAT, ZFP64, ZFYVE1, ZKSCAN1, ZNF281, ZNF532, ZNF566, ZNF618

Down-regulated or lower (499):
AAK1, ABCC3, ABCC4, ACBD3, ACTR2, ACTR3, ADD3, ADNP, AFF4, AKAP10, AKAP12, AKAP13, AKAP9, ALDH3B1, ALG13, ANAPC5, ANAPC7, ANKRD17, ANTXR1, ANXA4, AP1S3, AP2B1, AP3B1, APBB2, APPBP2,
AQR, ARB2A, ARF1, ARFGEF1, ARHGAP12, ARHGAP26, ARHGAP42, ARHGEF28, ARID2, ARID4A, ARID4B, ARIH1, ARL15, ARMC9, ARMH3, ARSD, ASAP2, ATAD2B, ATE1, ATN1, ATP2A2, ATP2B1, ATP5MC2, ATXN2, ATXN3,
AUTS2, AVL9, BCAS3, BICC1, BLTP1, BOD1L1, BRCC3, BRD4, BRIP1, BRWD3, BTBD9, CA12, CACNA1D, CALU, CAMK2D, CAMK2N1, CAMKMT, CCSER2, CD46, CD63, CDC23, CDC27, CDC42BPA, CDK13, CEP170,
CEP295, CEP83, CEP85L, CEP89, CHD1L, CHD3, CLDN2, CLINT1, CLIP2, CMSS1, CNKSR3, CNNM2, CNTNAP3B, COL18A1, COL4A3, COP1, CORO1C, COX5A, CP, CPEB4, CPPED1, CPT1A, CRIM1, CRK, CSDE1,
CSGALNACT1, CTCF, CUL1, CYP24A1, CYRIB, DCAF1, DDHD1, DENND1A, DENND4C, DGKH, DHRS3, DIAPH2, DIS3L2, DMXL2, DNM1, DOCK1, DOCK4, DOCK5, DPP8, DSCAM, DST, EBPL, EHBP1, ELL2, ELMO1,
ELP4, EMP2, EPB41L1, EPB41L4A, EPC1, EPHX1, EPS8, ERBB3, ERCC6L2, ESCO1, ETFA, EVA1C, EVL, EXOC6, FAF2, FAM107B, FAM135A, FAM13A, FAM169A, FBXW8, FCGBP, FGB, FGD4, FHIT, FILIP1,
FMN1, FN1, FNDC3A, FOCAD, FOXO3, FOXP1, FRMD3, FUT8, FXR1, GABRB3, GALNT15, GCC2, GCNT3, GGNBP2, GLO1, GLS2, GMDS, GPATCH8, GPCPD1, GPR135, GRAMD1A, GRIN2D, GSE1, GSK3B, GSTCD,
GTF2B, GULP1, HADHA, HDAC8, HDLBP, HKDC1, HNRNPUL1, HS2ST1, HSD17B11, HSF1, HSP90B1, IGF2BP1, IGSF1, IL13RA1, ILF2, IMMP2L, INSR, IP6K2, IPO9, IQCB1, IQSEC2, IRF3, IWS1, KDM5B, KIAA1328,
KIF13B, KIF1B, KIF21A, KIFC3, KLF5, KMT2C, KMT2E, KMT5B, KYNU, LARGE1, LATS1, LGALS3BP, LGR4, LIN7A, LINGO2, LOC112694756, LPGAT1, LPP, LSM14A, LUC7L, LYN, LYPLA1, MAGI2, MAP3K1, MAP3K20,
MAPKAP1, MARF1, MARK3, MAST4, MBD5, MBTD1, MCU, MDM2, MED13L, MEIS3, MESD, METAP2, METTL15, METTL2A, MFF, MICAL2, MIER1, MINDY3, MINK1, MKKS, MON2, MORF4L2, MRPL13, MSI2, MTA3,
MTFMT, MTM1, MUC5AC, MUC5B, MYADM, MYO18A, MYO19, MYO5A, NAA25, NBEA, NBR1, NCKAP5, NCOA2, NDUFS8, NFAT5, NFX1, NHSL1, NIPSNAP2, NOVA1, NPAS2, NR6A1, NRDC, NRG1, NSD3, NTN4,
NTRK3, NUCKS1, NUP107, NUP160, OPA3, OS9, OTUD5, PACS1, PACSIN2, PAPPA, PAPSS2, PARD3, PATJ, PBRM1, PCDH9, PCMTD1, PCNX2, PDE10A, PDE4B, PDE4D, PDE8A, PDXDC1, PDZD8, PER2, PERP,
PGK1, PGM2L1, PHACTR2, PHF12, PHF14, PHF20, PIGL, PIK3C2A, PIK3CB, PLCB1, PLD3, PLD5, PLEKHA5, PLEKHH2, PLS3, PM20D1, PMEPA1, POLR2B, PPM1H, PRICKLE2, PRKACB, PRKCSH, PRKD1, PRR11, PRRC2B,
PSD3, PSMD8, PSME4, PTBP3, PTGR1, PTK2, PTMS, PTPN12, PTPN2, PTPRK, PTPRM, R3HDM1, R3HDM2, RAB11FIP1, RAB1A, RAB27B, RAB2A, RABEP1, RABGAP1, RABL6, RACK1, RALGAPA1, RALY, RAP1B, RBFOX3,
RBPMS, RCC2, RFX7, RHOBTB1, RHPN2, RICTOR, RILPL1, RIN2, RNF149, RNF19A, RNF213, ROBO1, RPAP2, RPL15, RPL18, RPL19, RPL35, RPL35A, RPL7L1, RPLP0, RPS24, RPS27A, RPS6KA3, RPS8, RPS9,
RPSA, RTF1, SAP130, SBF2, SBNO1, SEC23A, SEL1L, SEMA4B, SERINC5, SERPINA2, SESTD1, SETBP1, SF3B1, SFXN5, SH3D19, SH3PXD2A, SHANK2, SHLD2, SIN3A, SINHCAF, SIPA1L1, SKIL, SLC12A2, SLC19A2, SLC1A5,
SLC22A3, SLC23A1, SLC25A12, SLC38A1, SLC39A11, SLC4A4, SLTM, SMAD3, SMCHD1, SMURF1, SMURF2, SNAP25, SND1, SNX6, SOX4, SPPL3, SRFBP1, SRGAP1, SSR1, ST6GAL2, STAM2, STAU1, STK24, STK32B, STX8,
SUMF1, SUPT3H, SUPT5H, SVIL, SYNCRIP, TACC2, TBC1D8, TCF12, TCP11L1, TERF2, THOC2, THSD4, THSD7A, TJP1, TKT, TM4SF20, TMCC1, TMEM165, TMEM181, TMTC3, TNRC18, TNRC6B, TNS3, TOP2A, TOP2B,
TP63, TPI1, TPM1, TPM4, TRIM56, TSC2, TSC22D1, TTC17, TTC28, TUT4, UBE3C, UBTF, UCHL1, ULK4, USP32, USP34, USP36, USP53, VAC14, VCL, VPS29, VPS72, VWA8, WAPL, WDFY3,
WDPCP, WDR70, WRN, WWOX, WWP1, WWTR1, XPO1, XPO6, ZBTB20, ZC3H13, ZCCHC7, ZDHHC17, ZFAND3, ZFAND6, ZFHX3, ZMIZ1, ZMYM2, ZMYM5, ZNF106, ZNF33A, ZNF518A, ZNF721, ZSCAN5A, ZSWIM5
